# Mouse Lung 18 months vs 26 months GDS2929 aging:503

Organism: Mus musculus
Source: Enrichr library Aging Perturbations from GEO
Set type: genes differentially expressed between older and younger samples
Resource: http://www.ncbi.nlm.nih.gov/geo/

Up-regulated or higher (343):
Ucp2, Dsc1, D17H6S56E-5, Cav1, Slc2a3, Chia1, Scnn1g, Il7r, Treml1, Clec1b, Lce1a2, Errfi1, Cnfn, Adipoq, Hp, F5, Krt15, Pim3, Krt80, Tcap, Pygm, Myl7, Sult1a1, Krt13, Tmem45b,
H1f2, Vdac2, Klf2, Csrp3, F13a1, Cfd, Wfdc17, Ada, Efnb1, Ctsb, Ecm1, Cbr2, 1200016E24RIK, AI661384, Nptn, 3930401B19Rik, Scd1, Rps23, Adamtsl4, Asah1, H2bc4, Ywhah, Hba-a1, Eef1a2, Zmpste24,
Smpx, Actb, Retn, Lgals7, Atp2a2, AW112010, Clu, Hpcal1, Ctsk, Crip2, Rac1, Krt4, Tnnc2, Gpihbp1, Rpl31-ps17, Klf9, Uqcrc1, Lrg1, Lypla2, Ctsd, Lce3a, Qsox1, Bnip3, Nppa, Pfn1,
Saa3, Retnla, Atp11a, H19, Pxdc1, Alox12, Gja1, Myl1, Dmkn, H2-K1, Nfkbia, Lcn2, Ucp1, Mrc1, Lce1a1, Sftpb, Serpina3n, S100a9, Csf3r, Tgm3, Lgalsl, Sh3bgrl3, S100a8, Ifitm3, Atp5mc3,
Gpx4, Atp2a3, Ace, H2bc13, Laptm4a, Fabp4, Epas1, Tnnt2, Mt2, Sparc, Acer2, Aqp1, Cox6a1, Fpr2, Acta1, Rtl8a, Cdk19, P2ry12, Mb, Rbpms2, Gpi1, Rgcc, Fasn, Lox, Perp,
Dap, Calml3, Sgk1, Sprr2a1, Col4a1, Tmem37, Slc6a2, Pmp22, Gm3579, Ccn2, Gp1bb, Krt5, Slc25a1, Rpl17-ps10, Tubb1, Cyp2e1, Pkp1, Tmsb4x, Sprr3, Selenbp1, Mcf2l, Lce3f, GM3601, Cd9, Ctla2b,
Krt78, Lpl, Timp3, Pgk1, Psap, B4galt1, Aco2, Zbtb16, Eno3, Itga6, H2ac18, Asprv1, Ptgs1, Tns1, Lgals3bp, Gprc5a, BC094435, Zfp36, Lce3c, Ptpn12, Gm94, Tpm2, Lce3b, Me1, Mmd,
Crct1, Myl3, Myh1, Sftpd, P4hb, Ptpn1, Tinagl1, Cyba, Nppb, Rbfa, Krtdap, S100a11, Gm16374, Fam25a, Stk10, Hpse, Thbs1, E430024C06RIK, Atp2a1, Cox5a, Lce1b, Aldoa, Ramp2, Defb4, Eef1a1,
Ddit4, Scnn1a, Dbi, Snx17, Dusp1, Stmp1, Itih4, Myom2, Plin4, Npc2, Lce1i, Pdk4, Cyp2b10, Il1b, Hspb6, Mdh2, Pf4, Myl9, Itgb2, Fermt3, Herpud1, Gpx3, Myh6, Thbd, Gapdh,
Cd14, Fcer1g, Hbb-b1, Mt4, Ca3, Sh2d3c, Fabp5, Slco2a1, H2-D1, Cysrt1, Hacd4, Ighg, Calm4, Msn, Myh8, Rptn, Loricrin, Fhl1, Prr15l, Gp5, Sbsn, Klf15, AU040972, Tmem176b, Rgs18,
Cracr2b, Thrsp, Txnip, Vwf, S1pr1, Ifitm2, Anxa1, Atp5me, Alas2, Tsc22d3, Myrip, Pkm, Serpinb12, Lilrb4a, Serinc3, Plek, Ppbp, Myl4, Klf4, Col4a2, Atp5f1b, Igkv6-20, Taldo1, Ubb-ps, Gnb2,
Mkrn1, Nrgn, AY036118, Ccl5, Fam107a, Lyz1, Ctla2a, Slc43a3, Slpi, Serpina3g, Itga2b, Igfbp2, Ifitm1, Lce1h, Tgm2, Il33, Cebpd, Gng11, Srgn, Dgat2, Cyp2f2, Tsc22d1, Gp9, Rgs10, Tmbim1,
Ly6c1, Clic4, Ighg2b, Adrb2, Cxcl17, Rhoj, Tnni2, Nudt3, Tuba4a, Ckm, Tnni3, Cldn3, Rpl17, Srsf5, Pttg1ip, Icam1, Arhgdib, Aldh3a1, Sprr2a2, Sln, Chil3, Spp1, Mylpf, Itgb3, Ager,
Atp5f1a, Zyx, Rps14, Gnpat, Tpi1, Emp2, Arhgdia, Hadha, Ltf, Ifi27l2a, Cox8b, Stt3b, Cnst, Eno1b, Dsp, Impdh1, Tnnt3, C2

Down-regulated or lower (257):
Eef1b2, Ltb, Tmco1, Rpl15, Ifi30, Rplp1, Cyb5a, Cyp2a5, Rps27l, Rpl13, LOC630855, Rpl37rt, Lpcat1, Polr2l, Atp5mk, Id2, H2-Ab1, H2-DMb2, Ftl2-ps, Rpl10, Tomm6, Gm10268, Rgs2, Uqcrh, Ms4a1,
LOC100503721, Rpl10a, Nop10, Cd52, Eif4a2, Ndufb4, Ndufa6, Rpl4, Rps25, Ear12, Mfap4, Sh3bgrl, Plac8, Atp5f1e, Fendrr, Rpl7a, Ms4a4d, Paics, BC005537, Selenop, Iscu, Clic1, Zfp36l1, Gm12508, Myzap,
Nrep, Aldh1a1, Snx2, Hmgn2-ps1, Rps24, Gm10709, Sftpa1, Ctsh, Wfdc2, Rps16-ps2, Cpm, Gm10269, Trf, Rpl22l1, Pgrmc1, Rpl34, Igkv6-23, Arl3, Rpl11, Nrp1, Rps18-ps6, Ciao2a, Chi3l1, Rpl6, Bri3,
Vim, Dram1, Tyrobp, Rps15, Cd79b, Rpl18, Rpl21, Bex4, Igha, Rps20, Phlda1, Septin4, Atp5pf, Tagln, Spint2, Rps12, Rpl19, Inmt, Rpl27, Rpl13a, Ftl1, Hnrnpa3, Pebp1, Rplp0, Rps18,
Serp1, Lyz2, Rpl36al, Rpl36a, Hnrnph2, Tspan13, Rps19, Npm1, Rps27rt, Rps27a, Ear2, Cox6c, Limch1, Rpl14-ps1, Tmem123, Rps7, Selenok, Dcxr, Dpt, Sumo1, Tbca, Cav2, Ogn, Gm5805, Rps10, Mup7,
Rps11, Pde5a, Idh1, Itga8, Myl2, Ccl21a, Cst3, Cxcl15, Rpl7, Snrpe, Cops9, Rps29, Neat1, Bmp4, Hint1, Tnfsf10, Bpifa1, Ctsc, Gm3150, Nedd8, Rpl14, Rnase4, Jchain, Ppia, Pon1,
Phldb2, Tuba1a, Rpl22, Eva1b, Tmem205, Snhg8, Rpl8, Tomm20, Mrfap1, Sat1, Rps26, Rheb, Rps9, Cd36, Tmsb10, Rps12-ps24, Aox3, Gm5526, Dbp, H3f5, Adrb1, Cckar, Ndufa2, Elob, Naca,
H2-Eb1, H2-Aa, Cnn2, Eef1g, Rpl12, AU020206, H3f3a, S100a4, Ptma, Atp6v1f, Phpt1, Rps8, Cd24a, Iglc2, Adh1, Sumo2, Mndal, Rps21, Tmem256, Aqp5, Actr3, Snrpg, Sptssa, Rpl18a, Rpl27a,
Rpl36, Rpl26, Gm14326, Sod1, Ppid, Gm12191, Gm16409, Cd79a, Gm10335, Tmt1a3, Ehd4, Rpl35a, Nae1, Alb, Gm6402, Hspa8, Enpep, Prdx1, Pcolce2, Hsbp1, Clec7a, Cd74, Rplp2, Ephx1, Rpl35,
Mgst1, Paip2, AU021092, Ccnd1, Hc, Csrp1, Gucy1a1, Scn7a, Zfas1, Gm13430, Igkv8-30, Vamp8, Cited2, Rpl32, Ppp1ca, RAB1, Skp1, Dynlt3, Nme2, Hmgn1, Lrrc58, Rpl24, Sec61g, Rps15a, Rpl9,
Rpl28, Rps3a1, S100g, Clk1, Lratd2, Tma7

Study: GDS2929
